# WASL

Organism: Homo sapiens
Source: Harmonizome dataset LINCS L1000 CMAP CRISPR Knockout Consensus Signatures
Set type: gene perturbation
Association: gene-gene associations by differential expression of gene A following perturbation of gene B
Measurement: gene expression by L1000 assay

Wiskott-Aldrich syndrome-like. This gene encodes a member of the Wiskott-Aldrich syndrome (WAS) protein family. Wiskott-Aldrich syndrome proteins share similar domain structure, and associate with a variety of signaling molecules to alter the actin cytoskeleton. The encoded protein is highly expressed in neural tissues, and interacts with several proteins involved in cytoskeletal organization, including cell division control protein 42 (CDC42) and the actin-related protein-2/3 (ARP2/3) complex. The encoded protein may be involved in the formation of long actin microspikes, and in neurite extension. [provided by RefSeq, Jul 2013] (NCBI Entrez Gene Database, 8976)

Increased expression (250):
TMEM158, SLC6A8, BTK, LYZ, DCXR, BIRC5, CXCL9, ENPP2, DLGAP5, ENO2, CDCA4, NUSAP1, TNC, SLC37A4, CDC20, IARS2, ADAMDEC1, BCL11A, CHKB, NANOG, IMPA2, AKR7A2, ACP3, SAMSN1, JCHAIN,
APOBEC3G, PLOD2, DCT, TMEM106C, EFNB2, PSIP1, TMX1, FASN, TMEM14B, LOXL2, CCNB2, AKR7A3, PTTG1, CLCA1, PRC1, LGALS2, ITGAE, RAB20, ATP11B, CD320, RPA3, PSRC1, KIF20A, PMEL, NTS,
DPYD, AURKB, OGFOD3, CA9, MDFIC, COMMD8, NPY, TIMM22, DHFR, GINS1, NPM3, CASP1, TMT1A, ITGB3BP, DPYSL3, POLE2, UGT2B17, SH3BGRL, RPS5, LIG1, NCAPD3, COL1A2, KIF4A, HMMR, SREBF1,
IRF8, RNASE6, LMNB2, HMGB2, ALDOA, GINS2, LST1, BCAT2, CCL19, ICMT, IL7, MCM2, MAD2L1, DENND2B, AURKA, TIA1, RACGAP1, CCNA2, HOXB2, LTB, KIF15, HELLS, BNC2, SFRP1, TYR,
HMGB3, MEIS2, SUCLG2, AKR1B1, FBXO5, SNAP25, TYRP1, GLS, GTSE1, DEK, RANBP1, PRIM1, VCAM1, PPP3CB, MS4A1, OIP5, CD2, BCHE, SERPINE2, FANCG, ENC1, ACTL6A, FAAH, KIF18B, HADHA,
ACSM3, RNASE1, CENPF, HPGD, MCM5, CPVL, SLC2A4RG, NHERF1, LBR, SDF4, DNMT3B, GLB1L2, LIMA1, MS4A6A, PCP4, TK1, ANXA6, STOML2, LY86, ZDHHC4, DDHD2, CD74, TCFL5, CDC42BPB, ACO1,
NDUFA5, CENPU, GAS1, PLXNC1, PLA2G2A, MCM6, PMP22, LPAR6, MYBL2, CDKN3, ATP6V1D, CENPM, TRMT5, IDH2, MTHFD1, FCGBP, ESPL1, RAB38, NOL11, KIF11, SELENOP, GNG10, ASH2L, ASF1B, ATP8A1,
P4HB, TOP2A, RPS4Y1, CEP55, BUB1, HLA-F-AS1, LAGE3, BDH1, MKNK1, METRN, PRUNE2, PCLAF, PLK1, HMGN4, SIVA1, MAP3K5, RMI1, GALNT10, UBE2C, RAP1A, AMD1, COQ2, VKORC1, NPRL2, PIMREG,
ENO1, CD300A, RNPS1, LGALS13, H2AX, RNASEH2A, KRT20, VDAC3, HLA-DPA1, CCNF, LSP1, DNASE1L3, CD48, CHEK2, RPS6KA5, DUT, ABCC4, ADGRE1, SLC25A11, SUB1, ANP32E, PRPF4, NUP37, TPSAB1, ERI2,
HMBS, CNNM3, ERLIN2, ECI2, KIF1B, CTSS, KLHDC3, PRDX4, MYCL, TROAP, SPARC, SLC4A4, IPO9, DTYMK, ZWINT, APOBEC3B, PRKD3, OLFM1, CDK1, QTRT1, EPHX2, SPC25, RUVBL1, SLC3A1, FAM162A

Decreased expression (249):
HSPA1A, S100P, IFI27, GNAS, CHAC1, SLPI, TACSTD2, CXCL8, ANXA1, ATF3, STC2, GPRC5A, MX1, ASNS, CDKN1A, DKK1, KRT7, SLC7A11, FABP4, IFIT1, TFPI2, GABRP, KRT19, TNNC1, CXCL2,
G0S2, ASS1, ISG15, CRYAB, ANXA3, SERPINB5, SCGB2A2, IFI44L, MSLN, CEBPB, TM4SF1, IFI6, MAP1LC3B, SOX4, EMP1, ARMCX3, INHBA, MFAP3L, LAMB3, DDX21, CCN2, CEACAM6, PPP1R15A, KLF6, CLIC5,
SLC38A1, ADO, RCAN1, CD55, HMOX1, MET, LAMP3, RGCC, PMAIP1, CXCL5, S100A10, KRT14, HSPB8, LCN2, EGR1, EGR2, GADD45A, IL6, SLC6A14, RBMS1, SIK1, CYP4B1, IFI44, MMP7, ABHD4,
IRS2, FABP5, TSPYL5, KLHL24, ID3, SQSTM1, ISG20, GDF15, IL1RN, DDIT3, TAP1, HOMER1, SCGB2A1, EPHA2, S100A11, ATF4, COBL, TNFRSF10B, MYBPC1, LAMC2, KLF4, SYNM, KRT17, OAS3, MUC5B,
MYC, NRBF2, JMJD1C, RRAGD, HSPH1, HERC6, NARS1, MYO1B, KRT15, AKR1C2, AQP3, PLAAT3, DNAJB2, DNAJB9, AKAP12, AREG, IFIT3, IER5, TIPARP, KLHL41, SERPINB1, ZNF165, INPP4B, GARS1, JUNB,
YPEL5, IGF1R, LCP1, CHST15, KRT13, YBX3, HSPA5, SLN, FHL2, ELF3, MDK, HBEGF, CTH, MEX3C, CTTN, COL14A1, H2AC6, SMPX, PROM1, WIPI1, UBE2L6, TENT5A, ATP1A2, LARP6, RIPK2,
POLR2D, MYL2, PDGFA, NFIL3, CSRP2, DSP, MYO6, ANO1, CFB, PPARG, BAG3, APOLD1, FKBP11, ACTA1, ANXA11, NFKBIA, CRISP3, ZBTB16, CST1, NEBL, SLC18A1, UCP2, SLC30A1, TFRC, ATP6V1C1,
IL1B, MT1M, GEM, IER3, IFRD1, RELB, DUSP4, AMDHD2, FBXW7, DUSP10, RASAL2, ZMAT3, LRRFIP1, GLRX, ATP6V1G1, RAP1B, ADGRG2, TCN1, NAMPT, C5AR1, VPS4B, ZYX, OAS2, SLC38A2, MSX1,
FGG, VPREB1, WDR7, RRAD, FGB, RAPGEF2, FOLR1, ANOS1, EGFL6, ME1, PSMB8, MAGEA1, EIF5B, RNF103, TNFAIP6, JAK1, SMAD3, KRT5, LAMA3, SLC39A8, SLC3A2, HTATIP2, CLCN4, TUBB2B, CLDN7,
KLF9, TTN, MLLT11, BCAT1, TRIM22, ZFAND5, NOLC1, DEFB1, ADAR, MKNK2, PERP, HERPUD1, SOX9, TP53I3, CXADR, DNAJB1, LRP4, APOD, GPX7, ASAP2, INHBB, LIPG, ZC3HAV1, ECM2

Link: https://ncbi.nlm.nih.gov/gene/8976
